Organism: Homo sapiens
Source: Harmonizome dataset Carcinogenome Chemical Perturbation Carcinogenicity Signatures
Set type: small molecule perturbation
Association: gene-small molecule perturbation associations by differential expression of gene following small molecule perturbation
Measurement: gene expression by L1000 assay

Increased expression (1000):
CASK, COMP, PPARG, NFKBIE, COL11A1, STIMATE, WIF1, MMP23B, PTGS2, ADO, LIN7B, PARM1, SYK, PLPPR1, MROH7, AHDC1, USP2, CCP110, DGKG, EPB41L5, CCT6B, CTSO, NANOS3, ATP1B2, E2F2,
ARC, PARP11, FAM131B, HLA-DRA, PRKCQ, LRRTM2, NCAN, HIGD1B, UBE2W, PRSS23, KCNAB1, LSAMP, SLC9A3, MYL9, GPR132, QTRT2, DGKB, CMAS, DAGLA, PRR14L, ADCYAP1R1, BACE1, EMC10, ADA2, PADI2,
ZNF197, PDYN, CSPG5, SPTBN5, KLHL9, HOXC5, PIK3R5, FZD8, GRK4, ZNF34, CHIT1, CBLL1, ZNF589, CCND1, GATA1, FOS, HBB, MYOZ3, DHRS12, KCTD11, GRIA3, NIPSNAP3B, TOPBP1, RAPGEF1, GRK1,
DPP6, ERMAP, PSME3IP1, GHSR, OR7A17, SLC24A4, DUS4L, EMX1, SOX2, IL10RA, RLN2, AGO1, PAX8, HTR1A, GHR, DUSP8, OPN1MW3, FANCF, POU3F3, SCN3B, TG, CCDC88A, GDAP1L1, MPP2, HEYL,
OR3A3, FCER1G, SLC5A2, FKBP6, ZNF606, ZPBP, DGKI, IL13, IGSF6, AANAT, EPHB1, GPR75, ZNF529, ZNF510, RBM48, ACE, SNN, PRRG3, SCG3, ARID5B, GGA3, TTYH1, CCIN, PTPRD, GPR19,
AP3B2, PMFBP1, XIAP, OMG, THBS4, CIAO3, ALDH5A1, ORAI2, DRD4, TLR4, TAF2, TAF5L, IFT74, RIT2, KCNJ10, HTR1B, CRMP1, GATA3, SFRP4, TPO, GNG7, GRM2, H2AJ, GPR17, PPP1R10,
VEGFD, SIGLEC9, KCNIP2, TRAIP, UEVLD, PRSS50, GAL3ST1, PRKCG, IFT56, PLAAT1, MTM1, MEF2C, KCNQ2, SPATA31A3, ASTN1, ZNF562, USP27X, SIDT1, SLC28A3, METTL2A, TM6SF1, TNFAIP6, KRT36, TCP10L, KCNIP1,
TULP2, PPP1R3D, C5, EXTL1, AIRIM, BCAM, SLC6A12, NME8, CHRM4, KRT83, NUDT11, KIF26B, AP3M2, FGD2, NME5, TNR, SP4, ZNF107, INPP5J, TREML2, RAP1GAP, OR1D4, RAMP2, SYN1, TRIM13,
CHRDL1, INSL3, ZBTB3, DNAJB5, GFRA2, SYNDIG1, KRT19, MEPE, PRKACG, VPS33A, MYOM2, GJC2, OVOL1, ZNF195, ZNF154, OR10J1, NOL10, FICD, PLEKHA8, CLCN2, LHX3, FGF22, MAGI2, NOTCH3, NMBR,
CDADC1, MMRN2, CAMKV, MC3R, DDX4, OR11A1, ZNF267, LY6G6F-LY6G6D, CD74, TMA16, TIMP2, NEO1, NDOR1, H2AP, ST3GAL2, CHRFAM7A, RHAG, PIGQ, CDH10, DEDD, SLITRK2, CRABP1, TMEM8B, CCL4, OXCT2,
ACR, AKAP3, RSPH6A, MMP2, SNTG1, OR1G1, GPR173, ADAM9, IFNW1, PDHA2, TMEM143, PDE12, ST3GAL5, GABRQ, DSCC1, PNMA8A, ACVRL1, SLC15A3, STMN4, GJA3, RLBP1, RCBTB2, KLHDC10, FSCN3, AIFM2,
STEEP1, RAB21, KCND2, OVOL3, MAP9, PLSCR1, BEGAIN, SLC4A3, ANO1, RHCE, GRM5, NXPH3, NTNG2, ZCCHC10, MAMLD1, ICAM5, CACNA1B, GPR6, ETV6, IL22, PHKG1, TEC, CHRNE, RNF103-CHMP3, DYRK1B,
ABHD6, LYRM9, RNF25, GPR3, SLITRK3, TNPO3, GALR3, LALBA, IGFBP3, CD300C, THAP10, ZNF343, BMP8A, AP3S2, NOTCH4, NPY4R2, MTSS2, RAB43, ABL2, CES1, DNAH17, OMP, ARPIN-AP3S2, TAS2R4, BEX2,
SLN, PRELP, EPB42, PTGIR, DPEP1, PKIA, NLGN3, GJA4, GYPB, SCGB1A1, CBL, KCNA10, CHRM5, ZNRF2, GABRA3, CACNA1H, PRKAR2B, NUCB2, SEMA6B, ANKS1B, ADGRB3, RNASEL, LCN1, CNTNAP3B, ADGRG1,
KCNB1, HAPLN2, ASIC4, DCX, ARL15, GRIA4, NRDE2, SPTA1, ELF5, PRKCE, CNTN2, TUT7, KCNJ4, H3-4, HIC1, PIGL, LFNG, FGF23, PTPRS, DTX3, RNF170, HSPB7, ATP6V1C1, TASL, CD86,
UBOX5, TRMT1L, RNASE6, OPN1SW, NRSN2, KIF1A, PTN, SLC2A4, GUCY1B1, EFHD1, NLK, SLC16A5, SCAMP5, CEP15, LRRC23, REL, AJAP1, DYRK4, TMOD2, FAM76A, AGK, GPR37L1, TM9SF3, CSRNP2, ZNF548,
PDE6B, GSTM2, GYPE, PSMF1, EGF, RND2, CACNB4, SPAM1, CCL14, PTGER1, RPGRIP1, PER2, TNN, SSTR4, CAMK1G, MAFK, MXRA5, PITPNM3, MOG, ZBTB5, FBXO3, TYW1, SYN3, DNAJB4, HSFX2,
VWA7, ADAMTS2, FAM246A, KCNE2, RRH, HIP1, KCNA1, OLFM1, IFT22, MOB3B, DUSP21, LDLRAD4, TSKS, OR1D2, KISS1, TNFRSF4, B3GAT1, SLC4A8, DOK3, ACTR8, SHCBP1L, TRIM66, TMEM209, ASIC1, RNF216,
PPP1R13B, CNKSR2, SCRT1, LRRC32, ATP6V0A1, CHRNG, NEB, CKMT2, RCVRN, ANKRD49, OCM2, TDRKH, DGKQ, THBD, ACTL6B, DPF1, TBC1D31, TERT, SCN2A, DNAL4, GPATCH2L, EDN1, ADM2, ACTL7A, SIK3,
CBARP, SIGLEC8, ABCC5, RNASEH1, DOT1L, AOAH, EVC, PRND, MARK2, CYRIB, KDM4D, ITGAX, RGSL1, ATRNL1, MYL2, TSHR, TMEM101, ZCWPW1, ATF7IP2, PTPN4, GUCY1A2, GPR50, GHRHR, PRDM5, CA10,
EPB41, DDX25, INSRR, RNASE12, GABRG2, CCRL2, GNAT2, P2RY1, OPCML, WNT3, IL25, ADCY10, CD1B, DCAF4, ZNF273, NEU3, ID4, SLC35B1, THBS3, CLBA1, KLRC3, TRIM52, ZNF586, CLDN11, CLEC5A,
TRIM10, ZBTB7C, CRNKL1, KCND1, AGTR2, ZNF365, SEMA5A, VSX1, HBQ1, TLR6, IFNB1, DOK5, TMEM74B, PDE9A, RBPJL, TGFB3, MYL4, CACNG2, TIMM8A, ACTN2, MAPK4, PLA2G12A, ADAM20, TNNT3, TBL1Y,
CLN8, SQOR, SLC16A8, TMLHE, STAT5B, CXCR4, WNT7B, GABBR2, PPP1R9A, ADRA1D, MLLT1, CCDC121, CHODL, ACTR3B, PLCH2, NPHS1, PLAAT4, CASQ1, SLC24A3, ZNF257, CDH20, KLHL12, MGAT4C, P2RX7, RASGRP3,
CLEC10A, FN3K, KLHL20, CA5B, EMSY, BCAN, ABCA4, CETN1, DIPK2B, RUBCNL, APOL5, LRRC3, RLN1, CTNNA2, BEX4, FCHO1, OR1E1, TRIM56, CHRNA10, EGR4, SMNDC1, LOC102724652, TREM2, PLGRKT, B3GALT4,
MGAM2, FAM90A1, SSTR2, SMURF2, HAUS6, UBE2H, KCNJ5, PYGM, MILR1, GUCY2F, LIPT1, CPA4, SNAP25, CNOT4, FOXP3, NTN1, TRIM24, CCKAR, ARHGAP8, SYT13, ZNF221, CRLF2, DTNB, TDRD12, GRID2,
RYR2, CLDN14, ISYNA1, PDE4A, VENTX, CENPO, CCDC177, PILRA, QPCTL, LTC4S, OBP2B, CERT1, KIF24, AFF3, ZFP91, PDE8B, SCNN1D, SLC22A17, TRPS1, HTR6, TMEM255A, KRABD4, SCN3A, NAP1L2, ERBB4,
ADGRL4, OR10H2, CCR2, NSUN3, THRB, NKX6-1, RGCC, CD93, KCNQ3, MPIG6B, RASA4B, TAS2R13, ZNF764, RFPL3, FFAR3, PCDHA6, ZFR2, ZNF222, ITIH1, MRAS, CORO2A, NEUROG3, DNALI1, LDOC1, CA4,
PMS2, TSSK2, ANAPC10, DDN, ATP8B3, POMC, NPY5R, EPB41L1, KLHL35, MAPK10, ZNF280B, GLIPR1, KBTBD4, PPP1R1A, RNFT2, B4GALNT1, NTRK2, JPH3, RUNDC3A, FNDC8, TRPC7, PSMA2, IL4, GPR27, CALCRL,
TAS2R3, NECAB2, WSCD1, ADPRH, RTP4, ZNF669, PITX3, CDC25A, WRNIP1, DUSP28, GABRA5, PLA2G2E, ADAT1, AIPL1, CRX, GPR183, CBFA2T3, CSN1S1, GSTK1, HHAT, CFAP69, APOBEC3F, PLSCR2, CRYBA4, TGIF2,
IFT54, NAIP, TLR1, AQP8, SLCO3A1, MMP9, CCL16, TRPV5, CAMK2B, DRD5, BBS10, PIK3C3, MCHR1, TRAPPC13, CCDC87, DBNDD2, LOC128966601, CCL1, IRAK4, PTPRN, RGS7, ANGPTL2, PKDREJ, NOVA2, TTC22,
NYX, CCDC47, NPL, GRIK4, ZNF696, DCP1A, FGF1, TBC1D12, MAST3, TSHB, ACYP2, OR2S2, FCAR, CGRRF1, FZD4, MIMS2, SPAG4, CAMSAP2, SEC14L5, CYP2F1, NPPA, HIRA, KCNC1, ZIM3, BRDT,
TAPBPL, CAMK2A, PEX2, SNIP1, ACSL6, LONRF3, CCDC91, TLR7, PPEF1, CYLC2, SERPINB10, IGSF1, SLC66A3, OR5I1, CCL3L3, PGAM2, ETV3, EMCN, OSBPL7, KREMEN2, CCL15, SPATA7, ISLR, TFDP2, RASGRF1,
ODAD2, GCC1, TESMIN, TMPRSS5, PPP1R17, DCAF16, TMEM223, AGAP2, OR7A10, PPP1R16B, TRIM45, ZNF654, ABCC9, SEMA7A, RAB15, GRK3, AKAP5, LINC02210-CRHR1, FAM163A, FSHB, KLF13, DFFB, CYBB, ZBTB44, TIGD6,
BBS9, STX11, IL3, DOC2A, SPA17, COL14A1, PCDHGA1, TAS2R1, PLEKHG6, AHSP, CNNM4, PDE7B, ZNF688, ZNF3, IL9, TCN2, LATS1, KCNJ9, KLHL18, TSPO2, OLR1, A4GNT, CHRNB2, ZNF550, SGCA,
FBXL7, TYROBP, CD38, UCP1, COPS7B, NACAD, NFIX, PCDHGB5, CLDN3, CHRNB4, NPBWR2, SAMD4B, SLC4A5, KIAA0319L, SSPN, TASP1, ENC1, UBXN2B, OPRL1, MS4A5, RAI14, CCDC71, COL8A2, FKBPL, METTL18,
CSRNP3, OLFM4, CHN1, SH3BGRL, CCL2, MAPKAPK5, FGFR4, RAB36, TEX12, GAL3ST4, NDUFA5, IQSEC2, P2RY4, STX4, LIM2, SOX18, SCRN1, PNMA3, SPATA2, IKBKE, UBFD1, SLC13A4, NLRP3, DNAAF8, SIRT3,
KANSL3, ARHGAP22, PRLH, IRF9, WDR91, DERL1, FAM135A, NES, IGF1, TAAR2, KMO, ZNF532, TPSD1, CA7, GSG1, REM1, ZNF549, S100A5, SPMAP2, CYP1B1, MYBL1, VCAN, ZNF75D, CRHR2, TRHR,
ZNF613, PAX1, CELSR2, CHD6, SGF29, ZNF671, REEP2, TAL1, HGFAC, RAB40A, PCDH17, SORCS3, KCNK13, CCDC106, NHLH1, FSHR, MYH13, BRAF, OMD, CRYBB1, MPPED1, SLC6A1, GFOD1, ELAVL4, S1PR2,
SLC38A12, KCNG2, KERA, PAX4, PRAMEF13, IMPG1, DOCK3, AGL, ADGRB1, MTMR10, RDH5, GNAZ, AEBP1, NR6A1, DNAJB9, GRM7, NCR2, MTMR3, MTNR1B, TLX2, TSSK1B, SSTR1, THUMPD1, GALR2, TLX3,
KMT2D, DENND4A, CETN2, RASL10A, IREB2, GJA5, ZNF322, PTAFR, SMIM40, THSD4, PEX5, OPRD1, THNSL1, CCDC40, MAFG, KCNA5, GRIN2A, MSR1, CEP72, ADAM21, BTBD8, ZNF506, ZNF250, FOXH1, IL18BP

Decreased expression (445):
HMG20B, CHIC2, CSK, MRPS2, MT2A, DDIT4, AKT1, AKR7A2, PYGL, IARS2, PLOD3, UQCR10, TUBA4A, PFN1, DNAJA3, PUF60, HSD17B10, RPS6KA1, COG2, STUB1, MAPK13, OXA1L, POLR2I, HSPB1, ABCF3,
TMEM147, DYNC1H1, VDAC1, GFUS, SEC61A1, C1QBP, CCT5, INTS3, PSMD2, SRMS, MRPL12, MVP, TLCD3A, PRMT5, MAPKAPK3, RBM42, MRPS16, LRP10, ETFB, STXBP2, EMC6, USF2, SDHB, CLTC, GALE,
CDK4, DDB2, ATP11B, UBE2NL, CDC25B, SLC25A46, HSPD1, CCT7, EIF3B, RALB, PARP1, CDC20, PGM1, NUDC, AP2S1, UQCRC1, PLCB3, SREBF1, ARMC6, FLG, AMDHD2, TBCB, SAE1, CLUH, MYDGF,
POLR1A, KIF2C, HLTF, PLOD1, PCBD1, ADGRE5, NT5DC2, TSPAN4, TYR, TMED3, NFKBIA, PRPF8, RNF220, POLD4, NPLOC4, AUP1, PSMD8, EDF1, MTG1, FPGS, UQCRFS1, RPN1, DUS1L, GADD45GIP1, CDCA4,
MGAT4B, PCID2, VAT1, PPP2R1A, ATP6V0C, IMPA2, ATP6V0B, VKORC1, TIMM13, DYNLT3, TUFM, POLR2E, MICALL1, PAFAH1B3, ACIN1, BCKDK, PTOV1, ILK, SNX17, CAPZB, TKT, TUBB6, PPP1CA, ATP5F1D, ECHS1,
PDCD5, PGAM4, MZT2B, EIF2B5, AHSA1, CCT4, TBCA, AFG3L2, MAP7, RNPS1, P4HB, TRIM28, PROCR, BLCAP, AURKB, EGR1, ADGRG6, GIPC1, ENO1, BMS1, KAT2A, GPS1, NNT, LAMC1, IST1,
PPP1R14B, CNDP2, AKR1A1, ACTN4, TYRP1, CERS2, CCT3, COX6B1, ACY1, SH3D19, TOMM40, CARS2, COMMD3-BMI1, GNB2, FAM50A, TBC1D3G, PTBP1, ASF1B, PLK1, SERPINB6, ATP5MC3, VPS4A, MAP2K2, TUBB4B, UBA1,
ATP5F1B, NELFB, GMDS, RPL18A, PES1, POTEF, UBE2M, WDR83OS, UCKL1, SHC1, HARS1, CLPP, CCNL2, YTHDC1, WDR18, TYK2, CARMIL1, HSPE1, VPS37B, SSNA1, RPL36, POLR3D, LSM4, ATP13A2, PRDX1,
MLST8, ATP13A1, AVPI1, LORICRIN, PRPF39, CLTB, HOXB7, SPAG7, EMC8, PFKP, RSAD1, SDF4, FSTL3, TFDP1, PITRM1, LRIG1, MCUR1, ARFIP2, YTHDF2, TMED10, ARL10, TAC4, B4GAT1, DVL1, FARSA,
CAPZA1, RAB5IF, NIPSNAP1, TLE5, IMP4, HPS6, RER1, NT5C, MMS19, CNBP, OAZ1, RHOA, RALY, UBE3C, CDPF1, JTB, SLC25A11, PSMB1, IFITM3, FAM32A, TWF2, SEC16A, KLC1, PEBP1, SCAP,
TASOR2, MLANA, TMEM106C, MNAT1, KIF20A, REV3L, PSMD6, COQ9, CDK2AP1, MZT2A, FAIM, TFB1M, EZH2, CTSA, PTCD3, STX10, HNRNPF, PCDHB16, ANAPC1, ELAVL1, MALT1, TNIP1, RPL13A, RNPEP, DDTL,
FAM174C, SEC13, UBC, COX8A, FHOD1, PDCD6IP, GNG12, JPT1, TRPC4AP, COX5A, CD320, SLC25A3, CARHSP1, ETFA, SH2D4A, CD164, MT1X, ACAA1, PLIN3, SRSF9, ALG3, LAGE3, ACTG1, TMEM134, RANBP9,
NPR2, ECSIT, ZNF593, PDLIM2, TGFBR2, CNN2, SDHAF1, EXOSC10, SLC39A14, FAAP100, MICA, VANGL1, LDLRAP1, LIMA1, XPO1, HNRNPDL, SMARCB1, ZDHHC24, RTRAF, DONSON, LASP1, LDHD, RBM14-RBM4, ALDH18A1, DHPS,
ZDHHC18, CAPNS1, ARFGAP2, SOD1, EIF6, WASHC4, H1-10, ESYT1, PLEKHM2, GTPBP6, TSPAN3, CYFIP1, RHOB, FXR2, AHNAK2, DCTD, MYC, TBC1D10B, ITPRID2, ATP5F1A, SNX11, SLURP1, EPB41L4B, SRPRB, GOLGA4,
PRMT1, EPRS1, FABP5, MCOLN3, FLNB, SHOC2, TSPAN14, KDELR1, MDH1, RPS27L, PM20D1, SH3BGRL3, GNL3, TRAP1, ERAL1, CEBPA, BACE2, ARF1, KRT10, ATP5PD, UBE2S, ANAPC5, DENND4B, TMED1, CIRBP,
ECM1, PSMA5, R3HDM4, PSMB6, CALML5, KARS1, SKIC2, EIF4EBP3, PPM1G, NDUFB1, PSMA3, NME4, BABAM1, BTNL8, RPP40, GYS1, CTSL, CCNG1, YIF1A, EVL, RCC1L, RHOC, DHX15, SGK1, CTDSP1,
RPL27A, SNRPF, POLR2B, RPS6KB2, NBPF3, CRCT1, DAZAP1, NVL, ADGRA3, SLC38A10, TTC31, TBC1D8, GDF15, RPS12, HINT1, KPNB1, ENTR1, DBR1, COTL1, RPL30, RAB1B, HGS, ASXL1, FOXD1, FLRT2,
PUM2, ATP1B3, GCN1, MRPL34, PSMB7, PXMP2, LMF2, ATP5PF, ADSL, IKBKG, HMOX2, DVL3, LYPLA2, TOP2B, NEDD8, AGMAT, APEH, SPG21, FSTL1, SPCS1

Set: CRCGN017_MCF10A.WT.HP_24H:N09
ethylbenzene 11.14 um perturbation at 24 h in MCF10A.WT.HP (Carcinogenome)
